Organism: Homo sapiens
Source: Harmonizome dataset Tahoe Therapeutics Tahoe 100M Perturbation Atlas
Set type: drug perturbation
Association: gene-drug perturbation associations by differential expression of gene following drug perturbation
Measurement: gene expression by RNA-seq

Increased expression (100):
- SPARC (secreted protein acidic and cysteine rich)
- PLAT (plasminogen activator, tissue type)
- PODXL (podocalyxin like)
- MT2A (metallothionein 2A)
- IGFBP3 (insulin like growth factor binding protein 3)
- FLNB (filamin B)
- COL3A1 (collagen type III alpha 1 chain)
- ERRFI1 (ERBB receptor feedback inhibitor 1)
- SEPTIN9 (septin 9)
- APP (amyloid beta precursor protein)
- PTMA (prothymosin alpha)
- DCBLD2 (discoidin, CUB and LCCL domain containing 2)
- HLA-B (major histocompatibility complex, class I, B)
- COL1A2 (collagen type I alpha 2 chain)
- ABCA1 (ATP binding cassette subfamily A member 1)
- DLG1 (discs large MAGUK scaffold protein 1)
- SPTBN1 (spectrin beta, non-erythrocytic 1)
- ARRDC3 (arrestin domain containing 3)
- CCL5 (C-C motif chemokine ligand 5)
- ADAMTS6 (ADAM metallopeptidase with thrombospondin type 1 motif 6)
- TFPI (tissue factor pathway inhibitor)
- PSD3 (pleckstrin and Sec7 domain containing 3)
- NFE2L1 (NFE2 like bZIP transcription factor 1)
- PRRC2C (proline rich coiled-coil 2C)
- COL8A1 (collagen type VIII alpha 1 chain)
- S100A10 (S100 calcium binding protein A10)
- EHBP1 (EH domain binding protein 1)
- YWHAG (tyrosine 3-monooxygenase/tryptophan 5-monooxygenase activation protein gamma)
- PRELID2 (PRELI domain containing 2)
- ELL2 (elongation factor for RNA polymerase II 2)
- EZR (ezrin)
- HIVEP3 (HIVEP zinc finger 3)
- BCL2L1 (BCL2 like 1)
- FNBP1 (formin binding protein 1)
- SIPA1L3 (signal induced proliferation associated 1 like 3)
- RPL37A (ribosomal protein L37a)
- COL5A1 (collagen type V alpha 1 chain)
- SFTPA2 (surfactant protein A2)
- ATP13A3 (ATPase 13A3)
- PPFIBP1 (PPFIB scaffold protein 1)
- SERPINE2 (serpin family E member 2)
- PLOD2 (procollagen-lysine,2-oxoglutarate 5-dioxygenase 2)
- NUCKS1 (nuclear casein kinase and cyclin dependent kinase substrate 1)
- TM4SF1 (transmembrane 4 L six family member 1)
- DHRSX (dehydrogenase/reductase X-linked)
- ANKRD12 (ankyrin repeat domain 12)
- CLIP2 (CAP-Gly domain containing linker protein 2)
- KCNMA1 (potassium calcium-activated channel subfamily M alpha 1)
- MCL1 (MCL1 apoptosis regulator, BCL2 family member)
- PLAUR (plasminogen activator, urokinase receptor)
- PDE4D (phosphodiesterase 4D)
- SUCNR1 (succinate receptor 1)
- RABGEF1 (RAB guanine nucleotide exchange factor 1)
- AGPAT5 (1-acylglycerol-3-phosphate O-acyltransferase 5)
- MYOF (myoferlin)
- MYH9 (myosin heavy chain 9)
- EIF2AK2 (eukaryotic translation initiation factor 2 alpha kinase 2)
- BNIP3L (BCL2 interacting protein 3 like)
- TMSB4X (thymosin beta 4 X-linked)
- STC1 (stanniocalcin 1)
- REST (RE1 silencing transcription factor)
- FBN1 (fibrillin 1)
- CDK19 (cyclin dependent kinase 19)
- TOP2A (DNA topoisomerase II alpha)
- KLF7 (KLF transcription factor 7)
- DPYSL2 (dihydropyrimidinase like 2)
- NACA (nascent polypeptide associated complex subunit alpha)
- DDIT4 (DNA damage inducible transcript 4)
- NMT1 (N-myristoyltransferase 1)
- RPS3 (ribosomal protein S3)
- ARL6IP1 (ARL6 interacting reticulophagy regulator 1)
- ITGA2 (integrin subunit alpha 2)
- PITPNC1 (phosphatidylinositol transfer protein cytoplasmic 1)
- CALD1 (caldesmon 1)
- PTPN12 (protein tyrosine phosphatase non-receptor type 12)
- ACBD3 (acyl-CoA binding domain containing 3)
- AKAP12 (A-kinase anchoring protein 12)
- ASPH (aspartate beta-hydroxylase)
- IGF2BP3 (insulin like growth factor 2 mRNA binding protein 3)
- FRMD4A (FERM domain containing 4A)
- UBAP2L (ubiquitin associated protein 2 like)
- GPBP1 (GC-rich promoter binding protein 1)
- MXI1 (MAX interactor 1, dimerization protein)
- CALM2 (calmodulin 2)
- DKK3 (dickkopf Wnt signaling pathway inhibitor 3)
- CTNND1 (catenin delta 1)
- MYADM (myeloid associated differentiation marker)
- IL1RAP (interleukin 1 receptor accessory protein)
- SET (SET nuclear proto-oncogene)
- TMOD1 (tropomodulin 1)
- CTSB (cathepsin B)
- ARGLU1 (arginine and glutamate rich 1)
- ANKRD36 (ankyrin repeat domain 36)
- SHLD2 (shieldin complex subunit 2)
- EEA1 (early endosome antigen 1)
- KLF6 (KLF transcription factor 6)
- MRC2 (mannose receptor C-type 2)
- WWTR1 (WW domain containing transcription regulator 1)
- AVL9 (AVL9 cell migration associated)
- RPS2 (ribosomal protein S2)

Decreased expression (100):
HSPA5, GAPDH, POTEF, HSP90B1, MAP1B, ANXA2, AHNAK, TIMP2, TMSB10, RSAD2, UBC, CDH13, PDIA3, LOC112694756, P4HB, LOX, MEIS2, TAGLN2, PKM, ZFP36L1, FTH1, FNDC3B, ADAM9, PHLDA1, COPA,
SOD2, RIGI, TAPBP, HILPDA, CCND1, GFPT1, BSG, HSPB1, ASH1L, RTN4, PFN1, IRF2BP2, ERO1A, GOLGA4, IFIT2, CANX, ZNF207, TNFRSF10B, BHLHE40, FSTL1, IFIT3, TAOK1, PEA15, S100A6, UAP1,
MDM2, GARS1, EPAS1, LGALS3BP, SP100, BMPR2, LDHA, RAB7A, ITGA5, RHOBTB3, TGFB1, PICALM, VDAC1, SERPINE1, RND3, SERTAD2, QKI, LGALS1, SAMD9, AFAP1, AFF4, FADS2, INSIG1, FTL, MSI2,
ABL2, PRKAG2, HBP1, RPS6KA2, NFKBIZ, POGZ, SEPTIN7, CDPF1, MNT, TPM4, SMIM44, RPL28, TEAD1, FGFR1, ZSWIM6, NUFIP2, ADM, SLC7A5, ARIH1, IQGAP1, PALM2AKAP2, MIMS1, LHFPL2, ZFP36, CDK6

Gene list: Malotilate_A-172
Malotilate perturbation in A-172 cell line (Tahoe Therapeutics)
